Organism: Homo sapiens
Source: Harmonizome dataset Carcinogenome Chemical Perturbation Carcinogenicity Signatures
Set type: small molecule perturbation
Association: gene-small molecule perturbation associations by differential expression of gene following small molecule perturbation
Measurement: gene expression by L1000 assay

Increased expression (25):
CIAO3, TSEN2, COMP, LGMN, GATA3, MNAT1, MLLT11, USP18, FPGS, YEATS2, MSRA, TBPL1, CISD1, AFG2B, WDR76, MCUR1, CASP2, TRMT11, ACYP1, NFATC3, SLC7A9, AQP9, SMCHD1, ZNF107, YTHDF1

Decreased expression (17):
- COG2 (component of oligomeric golgi complex 2)
- TXNDC9 (thioredoxin domain containing 9)
- CTNND1 (catenin delta 1)
- VDAC1 (voltage dependent anion channel 1)
- CCNB1 (cyclin B1)
- PPIE (peptidylprolyl isomerase E)
- HEATR1 (HEAT repeat containing 1)
- SCYL3 (SCY1 like pseudokinase 3)
- SOWAHC (sosondowah ankyrin repeat domain family member C)
- TMEM127 (transmembrane protein 127)
- CAPN9 (calpain 9)
- COG7 (component of oligomeric golgi complex 7)
- CYB5R1 (cytochrome b5 reductase 1)
- SOSTDC1 (sclerostin domain containing 1)
- PDCL3 (phosducin like 3)
- FBXO40 (F-box protein 40)
- PCDH12 (protocadherin 12)

Gene list: CRCGN015_MCF10A.WT.HP_24H:N05
naphthalene 33.1 um perturbation at 24 h in MCF10A.WT.HP (Carcinogenome)
